Gene list: Topotecan (hydrochloride)_CFPAC-1
Species: Homo sapiens
Database: Harmonizome dataset Tahoe Therapeutics Tahoe 100M Perturbation Atlas
Description: Topotecan (hydrochloride) perturbation in CFPAC-1 cell line (Tahoe Therapeutics)
Set type: drug perturbation
Association: gene-drug perturbation associations by differential expression of gene following drug perturbation
Measurement: gene expression by RNA-seq

Increased expression (100):
- TMSB4X (thymosin beta 4 X-linked)
- NAMPT (nicotinamide phosphoribosyltransferase)
- SPTBN1 (spectrin beta, non-erythrocytic 1)
- PLAU (plasminogen activator, urokinase)
- HSP90AB1 (heat shock protein 90 alpha family class B member 1)
- FTH1 (ferritin heavy chain 1)
- APP (amyloid beta precursor protein)
- HIF1A (hypoxia inducible factor 1 subunit alpha)
- MYH9 (myosin heavy chain 9)
- B2M (beta-2-microglobulin)
- SMAD3 (SMAD family member 3)
- PPP1R15A (protein phosphatase 1 regulatory subunit 15A)
- CCNL1 (cyclin L1)
- RBM39 (RNA binding motif protein 39)
- FAM13A (family with sequence similarity 13 member A)
- OGA (O-GlcNAcase)
- CXCL8 (C-X-C motif chemokine ligand 8)
- PTMA (prothymosin alpha)
- TSC22D2 (TSC22 domain family member 2)
- TNIP1 (TNFAIP3 interacting protein 1)
- WSB1 (WD repeat and SOCS box containing 1)
- SNAPC1 (small nuclear RNA activating complex polypeptide 1)
- EIF1 (eukaryotic translation initiation factor 1)
- BRD2 (bromodomain containing 2)
- HSP90B1 (heat shock protein 90 beta family member 1)
- DDIT4 (DNA damage inducible transcript 4)
- CTNND1 (catenin delta 1)
- NPM1 (nucleophosmin 1)
- ITGB1 (integrin subunit beta 1)
- APLP2 (amyloid beta precursor like protein 2)
- MT2A (metallothionein 2A)
- ADAM9 (ADAM metallopeptidase domain 9)
- KMT2E (lysine methyltransferase 2E (inactive))
- DDX52 (DExD-box helicase 52)
- MT1X (metallothionein 1X)
- PRRC2C (proline rich coiled-coil 2C)
- SPAG9 (sperm associated antigen 9)
- CALR (calreticulin)
- ACTG1 (actin gamma 1)
- PABPC1 (poly(A) binding protein cytoplasmic 1)
- EEF2 (eukaryotic translation elongation factor 2)
- CCNY (cyclin Y)
- UBC (ubiquitin C)
- YWHAZ (tyrosine 3-monooxygenase/tryptophan 5-monooxygenase activation protein zeta)
- HLA-A (major histocompatibility complex, class I, A)
- PLAUR (plasminogen activator, urokinase receptor)
- BIRC3 (baculoviral IAP repeat containing 3)
- RSRC2 (arginine and serine rich coiled-coil 2)
- P4HA1 (prolyl 4-hydroxylase subunit alpha 1)
- MATR3 (matrin 3)
- LUC7L3 (LUC7 like 3 pre-mRNA splicing factor)
- DHX15 (DEAH-box helicase 15)
- HNRNPU (heterogeneous nuclear ribonucleoprotein U)
- HLA-C (major histocompatibility complex, class I, C)
- YTHDC1 (YTH N6-methyladenosine RNA binding protein C1)
- TXNIP (thioredoxin interacting protein)
- HSPA8 (heat shock protein family A (Hsp70) member 8)
- HOOK2 (hook microtubule tethering protein 2)
- TOP1 (DNA topoisomerase I)
- MCL1 (MCL1 apoptosis regulator, BCL2 family member)
- PNN (pinin, desmosome associated protein)
- EIF4A2 (eukaryotic translation initiation factor 4A2)
- RBPJ (recombination signal binding protein for immunoglobulin kappa J region)
- ARRDC3 (arrestin domain containing 3)
- ADM (adrenomedullin)
- TPM3 (tropomyosin 3)
- WIPF2 (WAS/WASL interacting protein family member 2)
- TNFAIP2 (TNF alpha induced protein 2)
- SDC4 (syndecan 4)
- STAT1 (signal transducer and activator of transcription 1)
- UBA6 (ubiquitin like modifier activating enzyme 6)
- SRRM2 (serine/arginine repetitive matrix 2)
- POLR2A (RNA polymerase II subunit A)
- MKI67 (marker of proliferation Ki-67)
- KDM3A (lysine demethylase 3A)
- BHLHE40 (basic helix-loop-helix family member e40)
- EIF5 (eukaryotic translation initiation factor 5)
- PPP1R15B (protein phosphatase 1 regulatory subunit 15B)
- RNF149 (ring finger protein 149)
- PFKFB3 (6-phosphofructo-2-kinase/fructose-2,6-biphosphatase 3)
- MCTP1 (multiple C2 and transmembrane domain containing 1)
- EREG (epiregulin)
- BTAF1 (B-TFIID TATA-box binding protein associated factor 1)
- SREK1 (splicing regulatory glutamic acid and lysine rich protein 1)
- NFKBIZ (NFKB inhibitor zeta)
- SLC2A1 (solute carrier family 2 member 1)
- RAB8B (RAB8B, member RAS oncogene family)
- SEC23A (SEC23 homolog A, COPII component)
- KLF6 (KLF transcription factor 6)
- YBX1 (Y-box binding protein 1)
- WDR45B (WD repeat domain 45B)
- YME1L1 (YME1 like 1 ATPase)
- NFKB1 (nuclear factor kappa B subunit 1)
- ELL2 (elongation factor for RNA polymerase II 2)
- CDC73 (cell division cycle 73)
- DDX39B (DExD-box helicase 39B)
- KRT8 (keratin 8)
- TRA2A (transformer 2 alpha homolog)
- NUP58 (nucleoporin 58)
- CASC3 (CASC3 exon junction complex subunit)

Decreased expression (100):
- MMP7 (matrix metallopeptidase 7)
- CP (ceruloplasmin)
- SYNE2 (spectrin repeat containing nuclear envelope protein 2)
- PITPNC1 (phosphatidylinositol transfer protein cytoplasmic 1)
- FNDC3B (fibronectin type III domain containing 3B)
- EFNA5 (ephrin A5)
- MAML2 (mastermind like transcriptional coactivator 2)
- IGFBP3 (insulin like growth factor binding protein 3)
- TPT1 (tumor protein, translationally-controlled 1)
- DTNA (dystrobrevin alpha)
- CD55 (CD55 molecule (Cromer blood group))
- RAD51B (RAD51 paralog B)
- ZSWIM6 (zinc finger SWIM-type containing 6)
- NRG3 (neuregulin 3)
- PARD3 (par-3 family cell polarity regulator)
- LPP (LIM domain containing preferred translocation partner in lipoma)
- TANC2 (tetratricopeptide repeat, ankyrin repeat and coiled-coil containing 2)
- PATJ (PATJ crumbs cell polarity complex component)
- AGAP1 (ArfGAP with GTPase domain, ankyrin repeat and PH domain 1)
- PDE4D (phosphodiesterase 4D)
- EHBP1 (EH domain binding protein 1)
- RPL35A (ribosomal protein L35a)
- F3 (coagulation factor III, tissue factor)
- KRT19 (keratin 19)
- S100A6 (S100 calcium binding protein A6)
- ASPH (aspartate beta-hydroxylase)
- NPAS2 (neuronal PAS domain protein 2)
- PLAT (plasminogen activator, tissue type)
- PCDH7 (protocadherin 7)
- INPP4B (inositol polyphosphate-4-phosphatase type II B)
- RPL34 (ribosomal protein L34)
- CATSPERB (catsper channel auxiliary subunit beta)
- GNB1 (G protein subunit beta 1)
- IFI27 (interferon alpha inducible protein 27)
- INTS6 (integrator complex subunit 6)
- EGR1 (early growth response 1)
- PRKCA (protein kinase C alpha)
- HMGA2 (high mobility group AT-hook 2)
- ATXN1 (ataxin 1)
- CAMK1D (calcium/calmodulin dependent protein kinase ID)
- NCKAP5 (NCK associated protein 5)
- S100A10 (S100 calcium binding protein A10)
- CMIP (c-Maf inducing protein)
- GBE1 (1,4-alpha-glucan branching enzyme 1)
- TMC5 (transmembrane channel like 5)
- NABP1 (nucleic acid binding protein 1)
- EGFR (epidermal growth factor receptor)
- MRPS6 (mitochondrial ribosomal protein S6)
- RASAL2 (RAS protein activator like 2)
- ITGA2 (integrin subunit alpha 2)
- HMGA1 (high mobility group AT-hook 1)
- S100P (S100 calcium binding protein P)
- VIM (vimentin)
- RPS29 (ribosomal protein S29)
- ALCAM (activated leukocyte cell adhesion molecule)
- TIMP2 (TIMP metallopeptidase inhibitor 2)
- TM4SF1 (transmembrane 4 L six family member 1)
- LCN2 (lipocalin 2)
- MAML3 (mastermind like transcriptional coactivator 3)
- MBD5 (methyl-CpG binding domain protein 5)
- CEMIP (cell migration inducing hyaluronidase 1)
- DCBLD2 (discoidin, CUB and LCCL domain containing 2)
- RAI14 (retinoic acid induced 14)
- VCL (vinculin)
- SERPINB1 (serpin family B member 1)
- SLC6A14 (solute carrier family 6 member 14)
- ZBTB20 (zinc finger and BTB domain containing 20)
- SVIL (supervillin)
- RABGEF1 (RAB guanine nucleotide exchange factor 1)
- ITGA6 (integrin subunit alpha 6)
- LRRFIP1 (LRR binding FLII interacting protein 1)
- SACK1A (scaffolding CK1 anchoring protein A)
- RPLP1 (ribosomal protein lateral stalk subunit P1)
- GLIS3 (GLIS family zinc finger 3)
- FUT8 (fucosyltransferase 8)
- THSD4 (thrombospondin type 1 domain containing 4)
- SLC12A2 (solute carrier family 12 member 2)
- LMO7 (LIM domain 7)
- EXOC4 (exocyst complex component 4)
- BLZF1 (basic leucine zipper nuclear factor 1)
- RPL31 (ribosomal protein L31)
- CALM2 (calmodulin 2)
- TBC1D22A (TBC1 domain family member 22A)
- MYO1E (myosin IE)
- SERPINA1 (serpin family A member 1)
- DNAH11 (dynein axonemal heavy chain 11)
- SMYD3 (SET and MYND domain containing 3)
- MMP14 (matrix metallopeptidase 14)
- NRG1 (neuregulin 1)
- NUMB (NUMB endocytic adaptor protein)
- FBXO11 (F-box protein 11)
- WNT2B (Wnt family member 2B)
- ST8SIA6 (ST8 alpha-N-acetyl-neuraminide alpha-2,8-sialyltransferase 6)
- RCOR1 (REST corepressor 1)
- IMMP2L (inner mitochondrial membrane peptidase subunit 2)
- BTBD9 (BTB domain containing 9)
- TJP1 (tight junction protein 1)
- SLCO1B3-SLCO1B7 (SLCO1B3-SLCO1B7 readthrough)
- SHANK2 (SH3 and multiple ankyrin repeat domains 2)
- EXT1 (exostosin glycosyltransferase 1)
